# BRD-A06909528_MLS-0315871.0001_NPC_24.0_h_10.0_um

Organism: Homo sapiens
Source: Harmonizome dataset LINCS L1000 CMAP Signatures of Differentially Expressed Genes for Small Molecules
Set type: small molecule perturbation
Association: gene-small molecule associations by differential expression of gene following small molecule perturbation
Measurement: gene expression by L1000 assay

Increased expression (66):
PTK2B ZFP36L2 GRB7 JCHAIN VEGFA CTSK ETS1 PXN CAPN2 CRABP2 SPINK1 ST14 DIPK1A GPNMB GPRC5A KYNU ESRP1 PTPRO BHLHE41 CCNB2 1060P11.3 GALNT3 DENND1B MAOA EVI2A
CRYBG1 POSTN SPP1 ELANE SGK1 CHIT1 MMP9 HLA-DQA1 TMT1A TRIB3 PDE4B CIAO3 IGL CSTA SLC2A3 CD9 SCNN1A GATA3 CAV1 RAB25 SPON2 S100A8 RGS5 CLDN8 SQOR
CD52 MT1HL1 MS4A3 AZU1 CLEC11A MME CD44 UMOD SRGN THBS2 SEMA3C NFATC4 PYCARD H1-2 TACSTD2 EFNA5

Decreased expression (41):
- ANO1 (anoctamin 1)
- BST2 (bone marrow stromal cell antigen 2)
- CDH2 (cadherin 2)
- CLU (clusterin)
- COCH (cochlin)
- COL4A2 (collagen type IV alpha 2 chain)
- CRIP1 (cysteine rich protein 1)
- CXCL14 (C-X-C motif chemokine ligand 14)
- EPB41L2 (erythrocyte membrane protein band 4.1 like 2)
- EZH2 (enhancer of zeste 2 polycomb repressive complex 2 subunit)
- FSTL1 (follistatin like 1)
- HBB (hemoglobin subunit beta)
- HEY1 (hes related family bHLH transcription factor with YRPW motif 1)
- IFITM2 (interferon induced transmembrane protein 2)
- KRT10 (keratin 10)
- LEF1 (lymphoid enhancer binding factor 1)
- LGALS3BP (galectin 3 binding protein)
- LIG1 (DNA ligase 1)
- LRRN3 (leucine rich repeat neuronal 3)
- MARCKSL1 (MARCKS like 1)
- MATN2 (matrilin 2)
- MMD (monocyte to macrophage differentiation associated)
- MSX1 (msh homeobox 1)
- MTCL1 (microtubule crosslinking factor 1)
- NTS (neurotensin)
- PIN1 (peptidylprolyl cis/trans isomerase, NIMA-interacting 1)
- PLAGL1 (PLAG1 like zinc finger 1)
- POLR2I (RNA polymerase II subunit I)
- PPP1CA (protein phosphatase 1 catalytic subunit alpha)
- PRDX2 (peroxiredoxin 2)
- RBBP4 (RB binding protein 4, chromatin remodeling factor)
- RBP1 (retinol binding protein 1)
- RPL36 (ribosomal protein L36)
- SACS (sacsin molecular chaperone)
- SCRN1 (secernin 1)
- SERPINE2 (serpin family E member 2)
- SLC27A2 (solute carrier family 27 member 2)
- TCF4 (transcription factor 4)
- TFF3 (trefoil factor 3)
- TSPAN13 (tetraspanin 13)
- TUBB (tubulin beta class I)
